# Saquinavir_LS 180

Organism: Homo sapiens
Source: Harmonizome dataset Tahoe Therapeutics Tahoe 100M Perturbation Atlas
Set type: drug perturbation
Association: gene-drug perturbation associations by differential expression of gene following drug perturbation
Measurement: gene expression by RNA-seq

Saquinavir perturbation in LS 180 cell line (Tahoe Therapeutics)

Increased expression (100):
- HSP90B1 (heat shock protein 90 beta family member 1)
- GAPDH (glyceraldehyde-3-phosphate dehydrogenase)
- LMO7 (LIM domain 7)
- SLC12A2 (solute carrier family 12 member 2)
- HSPA5 (heat shock protein family A (Hsp70) member 5)
- NDRG1 (N-myc downstream regulated 1)
- FTL (ferritin light chain)
- MYO1E (myosin IE)
- LGR4 (leucine rich repeat containing G protein-coupled receptor 4)
- TXNIP (thioredoxin interacting protein)
- RPS12 (ribosomal protein S12)
- LDHA (lactate dehydrogenase A)
- PABPC1 (poly(A) binding protein cytoplasmic 1)
- RNF145 (ring finger protein 145)
- AREG (amphiregulin)
- ATP2B1 (ATPase plasma membrane Ca2+ transporting 1)
- RPLP0 (ribosomal protein lateral stalk subunit P0)
- B2M (beta-2-microglobulin)
- LOC102724023 (glutamine amidotransferase class 1 domain containing 3B)
- TTC3 (tetratricopeptide repeat domain 3)
- NFAT5 (nuclear factor of activated T cells 5)
- CALR (calreticulin)
- EIF1 (eukaryotic translation initiation factor 1)
- TNFRSF21 (TNF receptor superfamily member 21)
- ERO1A (endoplasmic reticulum oxidoreductase 1 alpha)
- SOX9 (SRY-box transcription factor 9)
- HERPUD1 (homocysteine inducible ER protein with ubiquitin like domain 1)
- ERRFI1 (ERBB receptor feedback inhibitor 1)
- KMT2E (lysine methyltransferase 2E (inactive))
- FBXO11 (F-box protein 11)
- AFF1 (ALF transcription elongation factor 1)
- MBNL1 (muscleblind like splicing regulator 1)
- ISG15 (ISG15 ubiquitin like modifier)
- P4HB (prolyl 4-hydroxylase subunit beta)
- GAREM1 (GRB2 associated regulator of MAPK1 subtype 1)
- ANXA1 (annexin A1)
- MT2A (metallothionein 2A)
- FOSB (FosB proto-oncogene, AP-1 transcription factor subunit)
- EXT1 (exostosin glycosyltransferase 1)
- MUC13 (mucin 13, cell surface associated)
- CRIM1 (cysteine rich transmembrane BMP regulator 1)
- ZSWIM6 (zinc finger SWIM-type containing 6)
- TSC22D2 (TSC22 domain family member 2)
- ARIH1 (ariadne RBR E3 ubiquitin protein ligase 1)
- EPS8 (EGFR pathway substrate 8, signaling adaptor)
- RPL27A (ribosomal protein L27a)
- P4HA1 (prolyl 4-hydroxylase subunit alpha 1)
- MED13 (mediator complex subunit 13)
- MACF1 (microtubule actin crosslinking factor 1)
- TGFBR3 (transforming growth factor beta receptor 3)
- FOS (Fos proto-oncogene, AP-1 transcription factor subunit)
- ATP1B1 (ATPase Na+/K+ transporting subunit beta 1)
- PARD3 (par-3 family cell polarity regulator)
- TFG (trafficking from ER to golgi regulator)
- RAPGEF2 (Rap guanine nucleotide exchange factor 2)
- FAM13A (family with sequence similarity 13 member A)
- UBC (ubiquitin C)
- MYO5B (myosin VB)
- FHIP1A (FHF complex subunit HOOK interacting protein 1A)
- RPS3 (ribosomal protein S3)
- RBPJ (recombination signal binding protein for immunoglobulin kappa J region)
- GFPT1 (glutamine--fructose-6-phosphate transaminase 1)
- SLC38A2 (solute carrier family 38 member 2)
- PDIA6 (protein disulfide isomerase family A member 6)
- RPL37A (ribosomal protein L37a)
- TRIB1 (tribbles pseudokinase 1)
- WAC (WW domain containing adaptor with coiled-coil)
- RPS8 (ribosomal protein S8)
- RPLP1 (ribosomal protein lateral stalk subunit P1)
- DYRK1A (dual specificity tyrosine phosphorylation regulated kinase 1A)
- INTS6 (integrator complex subunit 6)
- SPAG9 (sperm associated antigen 9)
- HILPDA (hypoxia inducible lipid droplet associated)
- PPDPF (pancreatic progenitor cell differentiation and proliferation factor)
- MARCHF3 (membrane associated ring-CH-type finger 3)
- WDR45B (WD repeat domain 45B)
- MT1X (metallothionein 1X)
- UBE2B (ubiquitin conjugating enzyme E2 B)
- CEMIP2 (cell migration inducing hyaluronidase 2)
- COPA (coat protein complex I subunit alpha)
- SIK3 (SIK family kinase 3)
- TMC5 (transmembrane channel like 5)
- WSB1 (WD repeat and SOCS box containing 1)
- RORA (RAR related orphan receptor A)
- PELI1 (pellino E3 ubiquitin protein ligase 1)
- EMP1 (epithelial membrane protein 1)
- SEC31A (SEC31 homolog A, COPII component)
- ATF3 (activating transcription factor 3)
- MAGT1 (magnesium transporter 1)
- ATP1B3 (ATPase Na+/K+ transporting subunit beta 3)
- RPS19 (ribosomal protein S19)
- MT1E (metallothionein 1E)
- DNAJC1 (DnaJ heat shock protein family (Hsp40) member C1)
- NR4A2 (nuclear receptor subfamily 4 group A member 2)
- CLDN4 (claudin 4)
- DDIT3 (DNA damage inducible transcript 3)
- RPL31 (ribosomal protein L31)
- ARHGAP42 (Rho GTPase activating protein 42)
- DDIT4 (DNA damage inducible transcript 4)
- CTNNB1 (catenin beta 1)

Decreased expression (100):
- NPSR1 (neuropeptide S receptor 1)
- KRT8 (keratin 8)
- HSP90AA1 (heat shock protein 90 alpha family class A member 1)
- AHNAK (AHNAK nucleoprotein)
- KRT18 (keratin 18)
- ONECUT3 (one cut homeobox 3)
- NALF1 (NALCN channel auxiliary factor 1)
- TNS4 (tensin 4)
- FLNB (filamin B)
- ANXA2 (annexin A2)
- GPRC5A (G protein-coupled receptor class C group 5 member A)
- PRSS3 (serine protease 3)
- ALCAM (activated leukocyte cell adhesion molecule)
- GPHN (gephyrin)
- RPS6 (ribosomal protein S6)
- MDM2 (MDM2 proto-oncogene)
- ACTN4 (actinin alpha 4)
- KIF5B (kinesin family member 5B)
- RNF43 (ring finger protein 43)
- HSD17B12 (hydroxysteroid 17-beta dehydrogenase 12)
- HNRNPA2B1 (heterogeneous nuclear ribonucleoprotein A2/B1)
- GCC2 (GRIP and coiled-coil domain containing 2)
- SLC7A11 (solute carrier family 7 member 11)
- PTPRR (protein tyrosine phosphatase receptor type R)
- PTMA (prothymosin alpha)
- HMGB1 (high mobility group box 1)
- TPM4 (tropomyosin 4)
- MUC5AC (mucin 5AC, oligomeric mucus/gel-forming)
- CALB1 (calbindin 1)
- NFIA (nuclear factor I A)
- DSG2 (desmoglein 2)
- SYNCRIP (synaptotagmin binding cytoplasmic RNA interacting protein)
- EIF3A (eukaryotic translation initiation factor 3 subunit A)
- TMEM45B (transmembrane protein 45B)
- DEK (DEK proto-oncogene)
- SCD (stearoyl-CoA desaturase)
- AGAP1 (ArfGAP with GTPase domain, ankyrin repeat and PH domain 1)
- KLF3 (KLF transcription factor 3)
- HNRNPU (heterogeneous nuclear ribonucleoprotein U)
- FERMT1 (FERM domain containing kindlin 1)
- PIGR (polymeric immunoglobulin receptor)
- HSPD1 (heat shock protein family D (Hsp60) member 1)
- CDC42BPA (CDC42 binding protein kinase alpha)
- PATJ (PATJ crumbs cell polarity complex component)
- CEACAM5 (CEA cell adhesion molecule 5)
- GOLGA4 (golgin A4)
- MAML2 (mastermind like transcriptional coactivator 2)
- SERPINB1 (serpin family B member 1)
- TMSB10 (thymosin beta 10)
- SBF2 (SET binding factor 2)
- BAZ2B (bromodomain adjacent to zinc finger domain 2B)
- RPL23 (ribosomal protein L23)
- ANK3 (ankyrin 3)
- PARP4 (poly(ADP-ribose) polymerase family member 4)
- FAT1 (FAT atypical cadherin 1)
- ANTXR2 (ANTXR cell adhesion molecule 2)
- CEMIP (cell migration inducing hyaluronidase 1)
- SERBP1 (SERPINE1 mRNA binding protein 1)
- ITGB4 (integrin subunit beta 4)
- FRMD5 (FERM domain containing 5)
- SLC35F3 (solute carrier family 35 member F3)
- SAMD5 (sterile alpha motif domain containing 5)
- TAS2R14 (taste 2 receptor member 14)
- ITFG1 (integrin alpha FG-GAP repeat containing 1)
- VDR (vitamin D receptor)
- TXNRD1 (thioredoxin reductase 1)
- SLCO1B3 (solute carrier organic anion transporter family member 1B3)
- VCL (vinculin)
- RPL14 (ribosomal protein L14)
- CAP1 (cyclase associated actin cytoskeleton regulatory protein 1)
- CD46 (CD46 molecule)
- KRT19 (keratin 19)
- MYH9 (myosin heavy chain 9)
- ARPC2 (actin related protein 2/3 complex subunit 2)
- SMYD3 (SET and MYND domain containing 3)
- GRIN2B (glutamate ionotropic receptor NMDA type subunit 2B)
- HNRNPK (heterogeneous nuclear ribonucleoprotein K)
- SLC20A1 (solute carrier family 20 member 1)
- GPA33 (glycoprotein A33)
- RPL34 (ribosomal protein L34)
- HNRNPAB (heterogeneous nuclear ribonucleoprotein A/B)
- MATR3 (matrin 3)
- PRELID2 (PRELI domain containing 2)
- SEPTIN10 (septin 10)
- LRRFIP1 (LRR binding FLII interacting protein 1)
- KDM7A (lysine demethylase 7A)
- HMGA1 (high mobility group AT-hook 1)
- EXOC4 (exocyst complex component 4)
- ITPR2 (inositol 1,4,5-trisphosphate receptor type 2)
- TBC1D5 (TBC1 domain family member 5)
- PCDHB16 (protocadherin beta 16)
- DENND1A (DENN domain containing 1A)
- MUC17 (mucin 17, cell surface associated)
- BCKDHB (branched chain keto acid dehydrogenase E1 subunit beta)
- TCF12 (transcription factor 12)
- BIRC6 (baculoviral IAP repeat containing 6)
- GOLGB1 (golgin B1)
- ASPH (aspartate beta-hydroxylase)
- FHIT (fragile histidine triad diadenosine triphosphatase)
- PDE4D (phosphodiesterase 4D)
